Set: Dux Minor Zygotic Compatible GSE121746 1
Species: Mus musculus
Database: Enrichr library RNAseq Automatic GEO Signatures Mouse
Study: GSE121746
Set type: genes differentially expressed between conditions of a GEO RNA-seq study

Up-regulated or higher (250):
1600029O15Rik 1700031F05Rik 4930503L19Rik 6820431F20Rik Abl2 Actr3 Adam5 Ahcyl1 Ahi1 Amd2 Ankrd52 Ano1 Ap3s1 Arfip2 Arhgef15 Arl5c Asah2 AW822252 BC005561 BC030336 Bhlhe41 Bicd2 Cacng7 Ccdc178 Ccdc28a
Ccn4 Ccni Cd2ap Cdk13 Cdo1 Celsr1 Cenpk Cfap90 Chchd5 Ckap4 Clip1 Cnksr3 Csf1r Ctdsp1 Cyth1 Dact3 Dbn1 Dcdc2a Desi2 Dmxl2 Dnal1 Dock10 Dpy19l4 Duxf5 Enpp4
Epg5 Exoc1 F13b Fabp7 Faim Fam120a Fam241b Fam81b Fer1l6 Fermt1 Fezf1 Fgg Fmn2 Foxc1 Frs2 Gabrb2 Garre1 Gcc2 Gigyf1 Gigyf2 Git2 Glipr2 Gm10182 Gm12543 Gm14434
Gm15091 Gm16199 Gm17541 GM21967 Gm30946 Gm4204 Gm4353 Gm4558 Gm5909 Gm6793 Gm8267 Gm8355 Gm8728 Gm8774 Gna13 Golph3 Guf1 Hecw1 Hnrnpa0 Hoxd13 I830077J02Rik Ids Igfbp5 Ighg2b Ighg3
Igsf21 Ildr2 Rif1 Intu Iqank1 Iqgap3 Kcnd3 Kcnh1 Khdrbs3 Kif5c Klhl1 Krcc1 Krt71 Lefty2 Lin28b Lrrc34 Lrrc58 Luc7l3 Lyplal1 Lyrm7 Man2a1 Matcap1 Mbd1 Mbtd1 Med13l
Mlip Mprip Mtx3 Muc20 Mycbp2 Myo10 Myof Nab1 Nap1l5 Nav1 Ndufa12-ps Ndufab1-ps Ndufs6 Nell1 Nfix Notch1 Nr2f2 Nucks1 Nudt10 Ogfrl1 Osbpl5 Otud1 Pax8 Paxbp1 Pcf11
Pclo Pde5a Pdzd8 Peg10 Pfkp Pgap1 Pgbd1 Pgbd5 Pgk1-rs7 Picalm Pkib Pld5 Plk4 Plppr5 Ppp6r1 Prdm10 Mbp Prpf8 Cap1 Psd2 Ptpn3 Pwwp3a Qki Rab10 Rabgap1l
Rabggta Rabl6 Rap2b Rap2c Rapgef6 Rhox1 Rhox4d Rhpn2 Rims1 Rmdn1 Rnf213 Rnpepl1 Rpl14-ps1 Rrm2b Rwdd3 Samhd1 Sav1 Scaf11 Serf1 Sgcb Slamf1 Slc18a2 Slc25a31 Slc4a2 Slc7a1
Smim1 Sorl1 Spata31e4 Spred1 Srp19 Srrm4 Ssh3 Stpg1 Stx19 Stxbp2 Sycp2 Taf4 Tbx19 Tcea1-ps1 Tcf4 Tdrd6 Tdrd7 Tex35 Tlcd2 Tnfsf10 Tnks2 Tpm4 Ttc21b Txn1 Ugcg
Utrn Vmn1r-ps73 Vmn1r139 Wipi1 Wscd2 Wwc2 Xk Xlr4a Xlr5c Ykt6 Ythdc1 Zcchc14 Zeb1 Zer1 Zfand1 Zfp1003 Zfp329 Zfp354b Zfp365 Zfp456 Zfp532 Zfp788 Zfp870 Zfp945 Zfp994

Down-regulated or lower (250):
9930012K11Rik, AC123873.1, AC132444.2, AC132444.4, AC133103.6, Acy3, Adprm, Aip, Akr7a5, Alg1, Alk, Alyref2, Alyreffm13, Alyreffm14, Alyreffm4, Ap1s1, Apon, Arhgap15, Arhgap19, Arid5b, Armh3, Atp1a3, BC061212, BC080696, Becn2,
Borcs8, Bst2, C1s1, Ca8, Caml, Ccdc107, Ccdc12, Ccdc86, Ccnq, Cct3, Cd151, Cdc42ep2, Cdc6, Cdk1, Cdk5rap3, Cenpm, Cfap69, Ciart, Cnot8, Cog4, Crhbp, Cstf1, Cyb561a3, Ddx39a, Dner,
Dph7, Dtd2, DUSP13, Dux, Duxbl1, Duxf3, Duxf4, Egflam, Eif4a3, Elac1, Elf3, Ergic3, Fam72a, Fam78b, Fbxl13, Fbxl6, Fgf21, Flot1, Foxr1, Galk2, Galns, Gba2, Gemin4, Gm10254, Gm10709,
Gm10778, Gm11543, Gm12955, Gm12978, Gm13477, Gm13841, Gm14117, Gm14292, Gm14322, Gm14403, Gm14418, Gm15459, Gm17969, Gm18775, Gm19065, Gm20541, Gm21992, Gm28036, Gm37486, Gm4202, Gm42420, Gm43191, Gm4767, Gm5619, Gm5989,
Gm6039, Gm6348, Gm8210, Gm8226, Gm8486, Gm8711, Gm9124, Gm9256, Gm9761, Gnptab, Grcc10, Gsdmc2, Gsdmc3, Gtf2e1, Gtf2f1, Gucy1a1, Heca, Ift46, Igf1, Imp3, Imp4, Itln1, Jpt1, Kcns3, Kif2c,
Kif9, Klhl12, Kyat1, Kyat3, Lemd1, Lgals9, Lrrc46, Lyrm1, Mgme1, Mlst8, Moap1, Mrto4, Msantd5f6, Mul1, Mxra8, Myom3, Naa10, Nectin2, Niban3, Nifk, Nol12, Nr5a2, Nrbp1, Nubp2, Nup43,
Oat, Obox4-ps14, Obox4-ps19, Obox4-ps20, Obox4-ps21, Obox4-ps27, Obox4-ps28, Obox4-ps34, Or14c40, Orai1, Oxa1l, Pcdha11, Pdrg1, Pgcka1, Pih1d1, Plch1, Polr3h, Pramel33, Pramel39-ps, Pramel40, Pramel41, Pramel44, Pramel50, Pramel57, Prex2,
Prpsap1, Prr23a2, Psg23, Pum3, Rab11b, Ranbp17, Rbm42, Rd3, Rdh12, Rdh5, Retreg3, Rhno1, RP24-96C7.1, Rpain, Rpl4, Rpusd3, Sap30bp, Sde2, Aig1, Sh2d3c, Slamf9, Slc35f2, Slc7a7, Snx15, Sox15,
Sp110, Srm, Supt20, Syna, Syngr3, Tbcb, Teddm2, Tent2-ps1, Tfpi, Tk1, Tmeff2, Tmem106a, Tmem116, Tmem167b, Tmem170, Tmem26, Tmem39b, Tmem53, Tmem92, Tnfsfm13, Tom1, Trav7n-6, Trir, Tspan1, Tspan17,
Ttc23l, Tuba4a, Tubg1, Ube2c, Ube2dnl1, Ubl7, Uck2, Uqcc6, Vmn2r114, Vmp1, Vtn, Wbp2nl, Wdr20rt, Ybx1-ps2, Ythdf2, Zfp296, Zfp353-ps, Zfp472, Zfp688, Zfp746, Zfp781b, Zkscan14, Zscan12, Zscan4d, Zswim1
